Organism: Homo sapiens
Source: Harmonizome dataset LINCS L1000 CMAP Signatures of Differentially Expressed Genes for Small Molecules
Set type: small molecule perturbation
Association: gene-small molecule associations by differential expression of gene following small molecule perturbation
Measurement: gene expression by L1000 assay

Increased expression (60):
- 1060P11.3
- AGL (amylo-alpha-1,6-glucosidase and 4-alpha-glucanotransferase)
- ANKRD36B (ankyrin repeat domain 36B)
- AZGP1 (alpha-2-glycoprotein 1, zinc-binding)
- BACE2 (beta-secretase 2)
- CCL4 (C-C motif chemokine ligand 4)
- CCL5 (C-C motif chemokine ligand 5)
- CD74 (CD74 molecule)
- CD9 (CD9 molecule)
- CLEC2B (C-type lectin domain family 2 member B)
- CX3CL1 (C-X3-C motif chemokine ligand 1)
- CXCL10 (C-X-C motif chemokine ligand 10)
- CXCL13 (C-X-C motif chemokine ligand 13)
- CXCL9 (C-X-C motif chemokine ligand 9)
- CYP4B1 (cytochrome P450 family 4 subfamily B member 1)
- DEPP1 (DEPP autophagy regulator 1)
- DSP (desmoplakin)
- EFHD1 (EF-hand domain family member D1)
- ENO1 (enolase 1)
- FARP1 (FERM, ARH/RhoGEF and pleckstrin domain protein 1)
- FGFR2 (fibroblast growth factor receptor 2)
- GPNMB (glycoprotein nmb)
- GPR183 (G protein-coupled receptor 183)
- GRN (granulin precursor)
- HEBP2 (heme binding protein 2)
- HLA-B (major histocompatibility complex, class I, B)
- HLA-C (major histocompatibility complex, class I, C)
- HLA-DQA1 (major histocompatibility complex, class II, DQ alpha 1)
- IFI27 (interferon alpha inducible protein 27)
- IGFBP2 (insulin like growth factor binding protein 2)
- IGL (immunoglobulin lambda locus)
- ISG15 (ISG15 ubiquitin like modifier)
- ISYNA1 (inositol-3-phosphate synthase 1)
- KRT18 (keratin 18)
- LAMP3 (lysosome associated membrane protein 3)
- LAPTM5 (lysosomal protein transmembrane 5)
- LTB (lymphotoxin beta)
- MAFF (MAF bZIP transcription factor F)
- MAOB (monoamine oxidase B)
- MAP3K7CL (MAP3K7 C-terminal like)
- MICALL1 (MICAL like 1)
- MMP9 (matrix metallopeptidase 9)
- MYO6 (myosin VI)
- P4HTM (prolyl 4-hydroxylase, transmembrane)
- PON3 (paraoxonase 3)
- RAD51AP1 (RAD51 associated protein 1)
- SDC2 (syndecan 2)
- SDC4 (syndecan 4)
- SERPING1 (serpin family G member 1)
- SLC1A1 (solute carrier family 1 member 1)
- SLC5A6 (solute carrier family 5 member 6)
- SNX10 (sorting nexin 10)
- SYBU (syntabulin)
- TCF7 (transcription factor 7)
- TLR2 (toll like receptor 2)
- TLR4 (toll like receptor 4)
- TMPRSS3 (transmembrane serine protease 3)
- TMSB15A (thymosin beta 15A)
- TRIM2 (tripartite motif containing 2)
- VNN1 (vanin 1)

Decreased expression (55):
ABCA8, ADD3, AK1, AKR1B10, AKR1C1, AKR1C2, AKR1C3, ALDH1A1, AURKA, BIN1, CA12, CDC20, CDH19, CEACAM5, CHL1, CSRP2, CXCL8, EFEMP1, EIF4B, F3, FABP5, GCNT3, GPM6B, HMBS, HSPA1A,
IDI1, IPO13, LXN, MAGEA3, MBOAT2, ME1, NPY, OLFM4, PCDH9, PLK2, RCAN1, RGS2, RHOBTB3, RPL27A, RPS11, SERPINB1, SERPINE2, SFRP1, SGCE, SLIRP, SLPI, SPINK1, SRPX, STUB1, SYNCRIP,
TGFBI, TGFBR2, TUBA4A, UTP14A, YWHAE

Set: BRD-A62025033_temsirolimus [CI779]_NCIH2073_6.0_h_10.0_um
